CRCGN011_HEPG2_24H:B12
Homo sapiens, Harmonizome dataset Carcinogenome Chemical Perturbation Carcinogenicity Signatures

2,4-dichlorophenol 1.24 um perturbation at 24 h in HEPG2 (Carcinogenome)

Set type: small molecule perturbation
Association: gene-small molecule perturbation associations by differential expression of gene following small molecule perturbation
Measurement: gene expression by L1000 assay

Increased expression (68):
- NUDT9 (nudix hydrolase 9)
- PPP1R13B (protein phosphatase 1 regulatory subunit 13B)
- ADGRE5 (adhesion G protein-coupled receptor E5)
- PAF1 (PAF1 component of Paf1/RNA polymerase II complex)
- MYLK (myosin light chain kinase)
- CSK (C-terminal Src kinase)
- CIAO3 (cytosolic iron-sulfur assembly component 3)
- INPP4B (inositol polyphosphate-4-phosphatase type II B)
- PPARG (peroxisome proliferator activated receptor gamma)
- SUV39H1 (SUV39H1 histone lysine methyltransferase)
- BIRC2 (baculoviral IAP repeat containing 2)
- SNAP25 (synaptosome associated protein 25)
- DYNLT3 (dynein light chain Tctex-type 3)
- KCNK1 (potassium two pore domain channel subfamily K member 1)
- MAP7 (microtubule associated protein 7)
- BMP4 (bone morphogenetic protein 4)
- CCL2 (C-C motif chemokine ligand 2)
- ATP11B (ATPase phospholipid transporting 11B (putative))
- ARSL (arylsulfatase L)
- JADE2 (jade family PHD finger 2)
- CHEK2 (checkpoint kinase 2)
- WASF2 (WASP family member 2)
- TERF2 (telomeric repeat binding factor 2)
- ATP5IF1 (ATP synthase inhibitory factor subunit 1)
- BCAS2 (BCAS2 pre-mRNA processing factor)
- INTS6 (integrator complex subunit 6)
- SYNGR1 (synaptogyrin 1)
- GAR1 (GAR1 ribonucleoprotein)
- CLCN6 (Cl-/H+ antiporter 6)
- IGFBP4 (insulin like growth factor binding protein 4)
- HMGN1 (high mobility group nucleosome binding domain 1)
- ARID4B (AT-rich interaction domain 4B)
- MAPKAPK5 (MAPK activated protein kinase 5)
- GINS1 (GINS complex subunit 1)
- CRTAM (cytotoxic and regulatory T cell molecule)
- NENF (neudesin neurotrophic factor)
- CCNF (cyclin F)
- VRK1 (VRK serine/threonine kinase 1)
- TNFSF14 (TNF superfamily member 14)
- KCND1 (potassium voltage-gated channel subfamily D member 1)
- NSDHL (NAD(P) dependent 3-beta-hydroxysteroid dehydrogenase NSDHL)
- PTGDR (prostaglandin D2 receptor)
- JMJD1C (jumonji domain containing 1C)
- IFNG (interferon gamma)
- ANKRA2 (ankyrin repeat family A member 2)
- LIPC (lipase C, hepatic type)
- RAB11FIP1 (RAB11 family interacting protein 1)
- ITPKC (inositol-trisphosphate 3-kinase C)
- PPIH (peptidylprolyl isomerase H)
- PRR15L (proline rich 15 like)
- ATAD2B (ATPase family AAA domain containing 2B)
- SLC75A1 (solute carrier family 75 member 1)
- CACNG2 (calcium voltage-gated channel auxiliary subunit gamma 2)
- PEF1 (penta-EF-hand domain containing 1)
- CDC42 (cell division cycle 42)
- TAC1 (tachykinin precursor 1)
- SPECC1L (sperm antigen with calponin homology and coiled-coil domains 1 like)
- GABBR2 (gamma-aminobutyric acid type B receptor subunit 2)
- RBM10 (RNA binding motif protein 10)
- EIF2D (eukaryotic translation initiation factor 2D)
- MED4 (mediator complex subunit 4)
- SKI (SKI proto-oncogene)
- RAP1GDS1 (Rap1 GTPase-GDP dissociation stimulator 1)
- ABCB1 (ATP binding cassette subfamily B member 1)
- HOPX (HOP homeobox)
- AGO1 (argonaute RISC component 1)
- SRGN (serglycin)
- GPHN (gephyrin)

Decreased expression (64):
- KDM3A (lysine demethylase 3A)
- ADI1 (acireductone dioxygenase 1)
- DHRS7 (dehydrogenase/reductase 7)
- HACD3 (3-hydroxyacyl-CoA dehydratase 3)
- CCDC86 (coiled-coil domain containing 86)
- LAP3 (leucine aminopeptidase 3)
- FAIM (Fas apoptotic inhibitory molecule)
- IARS2 (isoleucyl-tRNA synthetase 2, mitochondrial)
- DNM1L (dynamin 1L)
- RPN1 (ribophorin I)
- TSEN2 (tRNA splicing endonuclease subunit 2)
- CASP7 (caspase 7)
- POLR2I (RNA polymerase II subunit I)
- GOLT1B (golgi transport 1B)
- ZMIZ1 (zinc finger MIZ-type containing 1)
- HMG20B (high mobility group 20B)
- GRWD1 (glutamate rich WD repeat containing 1)
- OXA1L (OXA1L mitochondrial inner membrane insertase)
- FIS1 (fission, mitochondrial 1)
- GNAS (GNAS complex locus)
- COX8A (cytochrome c oxidase subunit 8A)
- CHIC2 (cysteine rich hydrophobic domain 2)
- GNA11 (G protein subunit alpha 11)
- TLCD3A (TLC domain containing 3A)
- PDZD2 (PDZ domain containing 2)
- TM9SF3 (transmembrane 9 superfamily member 3)
- TBCB (tubulin folding cofactor B)
- CCNB2 (cyclin B2)
- ACLY (ATP citrate lyase)
- B3GNT2 (UDP-GlcNAc:betaGal beta-1,3-N-acetylglucosaminyltransferase 2)
- BUB1B (BUB1 mitotic checkpoint serine/threonine kinase B)
- INTS13 (integrator complex subunit 13)
- CAPNS1 (calpain small subunit 1)
- TOMM22 (translocase of outer mitochondrial membrane 22)
- COPG1 (coat protein complex I subunit gamma 1)
- DBN1 (drebrin 1)
- ZNF322 (zinc finger protein 322)
- EDEM1 (ER degradation enhancing alpha-mannosidase like protein 1)
- TUBB2B (tubulin beta 2B class IIb)
- TRIB2 (tribbles pseudokinase 2)
- UFD1 (ubiquitin recognition factor in ER associated degradation 1)
- TRAP1 (TNF receptor associated protein 1)
- FOS (Fos proto-oncogene, AP-1 transcription factor subunit)
- MEX3D (mex-3 RNA binding family member D)
- PLEKHJ1 (pleckstrin homology domain containing J1)
- DOLK (dolichol kinase)
- DBR1 (debranching RNA lariats 1)
- BPHL (biphenyl hydrolase like)
- ITFG1 (integrin alpha FG-GAP repeat containing 1)
- CHEK1 (checkpoint kinase 1)
- MRPL35 (mitochondrial ribosomal protein L35)
- MYD88 (MYD88 innate immune signal transduction adaptor)
- SLC35F2 (solute carrier family 35 member F2)
- IPO13 (importin 13)
- ISG15 (ISG15 ubiquitin like modifier)
- ATG4A (autophagy related 4A cysteine peptidase)
- MARCHF2 (membrane associated ring-CH-type finger 2)
- GPX4 (glutathione peroxidase 4)
- MOCS3 (molybdenum cofactor synthesis 3)
- DEGS1 (delta 4-desaturase, sphingolipid 1)
- SLFN12 (schlafen family member 12)
- SF3B4 (splicing factor 3b subunit 4)
- COG2 (component of oligomeric golgi complex 2)
- COTL1 (coactosin like F-actin binding protein 1)
